# LJP006 MCF10A 3H-PI-103-3.33

Organism: Homo sapiens
Source: Enrichr library LINCS L1000 Chem Pert
Set type: genes differentially expressed after treatment with a drug or compound
Resource: https://clue.io/

Up-regulated or higher (92):
- PTK2 (protein tyrosine kinase 2)
- EEF1A2 (eukaryotic translation elongation factor 1 alpha 2)
- SEMA3C (semaphorin 3C)
- DEPP1 (DEPP autophagy regulator 1)
- IL17RB (interleukin 17 receptor B)
- CCNG2 (cyclin G2)
- KRT7 (keratin 7)
- NUPR1 (nuclear protein 1, transcriptional regulator)
- SIDT2 (SID1 transmembrane family member 2)
- ANK3 (ankyrin 3)
- TLE1 (TLE family member 1, transcriptional corepressor)
- COL14A1 (collagen type XIV alpha 1 chain)
- TSC22D3 (TSC22 domain family member 3)
- CFH (complement factor H)
- MFAP5 (microfibril associated protein 5)
- AHNAK (AHNAK nucleoprotein)
- ACTA2 (actin alpha 2, smooth muscle)
- FKBP5 (FKBP prolyl isomerase 5)
- FABP4 (fatty acid binding protein 4)
- ZBTB16 (zinc finger and BTB domain containing 16)
- LAMP2 (lysosome associated membrane protein 2)
- DCN (decorin)
- RGS2 (regulator of G protein signaling 2)
- TXNIP (thioredoxin interacting protein)
- ALOX5 (arachidonate 5-lipoxygenase)
- SYNE2 (spectrin repeat containing nuclear envelope protein 2)
- FOXN3 (forkhead box N3)
- NEFL (neurofilament light chain)
- NPY1R (neuropeptide Y receptor Y1)
- CCN5 (cellular communication network factor 5)
- RAB11FIP1 (RAB11 family interacting protein 1)
- MGP (matrix Gla protein)
- CBLB (Cbl proto-oncogene B)
- CHIC2 (cysteine rich hydrophobic domain 2)
- FBN1 (fibrillin 1)
- MYRF (myelin regulatory factor)
- NEAT1 (nuclear paraspeckle assembly transcript 1)
- TM4SF4 (transmembrane 4 L six family member 4)
- CD55 (CD55 molecule (Cromer blood group))
- PLBD1 (phospholipase B domain containing 1)
- ID2 (inhibitor of DNA binding 2)
- ZFP36L2 (ZFP36 like 2 zinc finger CCCH-type)
- CDKN1B (cyclin dependent kinase inhibitor 1B)
- DSP (desmoplakin)
- ITM2A (integral membrane protein 2A)
- NRN1 (neuritin 1)
- RPS4Y1 (ribosomal protein S4 Y-linked 1)
- TNFSF10 (TNF superfamily member 10)
- DPYSL3 (dihydropyrimidinase like 3)
- PDGFRA (platelet derived growth factor receptor alpha)
- TMT1A (thiol methyltransferase 1A)
- DAPK1 (death associated protein kinase 1)
- ADO (2-aminoethanethiol dioxygenase)
- APOD (apolipoprotein D)
- TJP2 (tight junction protein 2)
- SERPINA3 (serpin family A member 3)
- TFPI (tissue factor pathway inhibitor)
- PROM1 (prominin 1)
- BCL6 (BCL6 transcription repressor)
- CD24 (CD24 molecule)
- CXCL12 (C-X-C motif chemokine ligand 12)
- EFNA1 (ephrin A1)
- CFD (complement factor D)
- AZGP1 (alpha-2-glycoprotein 1, zinc-binding)
- ARL6IP5 (ARF like GTPase 6 interacting protein 5)
- CES1 (carboxylesterase 1)
- DEFB1 (defensin beta 1)
- BNIP3L (BCL2 interacting protein 3 like)
- TNXB (tenascin XB)
- S100A10 (S100 calcium binding protein A10)
- GJA1 (gap junction protein alpha 1)
- MTUS1 (microtubule associated scaffold protein 1)
- PRUNE2 (prune homolog 2 with BCH domain)
- CPVL (carboxypeptidase vitellogenic like)
- GPC3 (glypican 3)
- H2AC6 (H2A clustered histone 6)
- LGALS3 (galectin 3)
- KRT19 (keratin 19)
- TM4SF1 (transmembrane 4 L six family member 1)
- PIP (prolactin induced protein)
- VCAN (versican)
- TSPAN8 (tetraspanin 8)
- AKR1C3 (aldo-keto reductase family 1 member C3)
- NMU (neuromedin U)
- GABARAPL1 (GABA type A receptor associated protein like 1)
- MMP7 (matrix metallopeptidase 7)
- BTG1 (BTG anti-proliferation factor 1)
- NIBAN1 (niban apoptosis regulator 1)
- DLK1 (delta like non-canonical Notch ligand 1)
- BASP1 (brain abundant membrane attached signal protein 1)
- CHRDL1 (chordin like 1)
- CADPS2 (calcium dependent secretion activator 2)

Down-regulated or lower (61):
ADM, ADRB2, B3GNT2, CA12, CCN1, CCND1, CDC25A, CDKN1A, CPM, CTSZ, CXCL14, CXCL8, DLC1, EREG, ESR1, FADS1, FOSL1, GTPBP4, HBEGF, HES1, HMGCS1, HSPA14, HSPA1A, HSPA2, IER3,
IGHM, IGKC, IGKV1-5, IGKV4-1, IGLJ3, IKZF1, IL1B, IL7R, ITGA4, JUN, LEF1, MAT2A, MCM10, MEF2C, MMP12, MMP9, P2RX5, PHLDA1, PLAUR, PLK2, PLOD2, RFTN1, RPIA, RRS1, SERPINB2,
SERPINB3, SLC39A4, SLC43A3, SPRY4, SRSF7, TBX2, TGFB1I1, TMEM158, TNC, TRD, XIST
